Mcf-7 Transfected Non-Specific Daxx GSE134919 1
Homo sapiens, Enrichr library RNAseq Automatic GEO Signatures Human

Study: GSE134919
Set type: genes differentially expressed between conditions of a GEO RNA-seq study

Up-regulated or higher (250):
NR4A1, TGFB2, UGT1A6, SH3PXD2B, WSB1, STK26, CYP4F3, PLEKHB2, NETO2, MARS2, IFRD1, AKR1B10, PCSK5, AHCYL1, GCSH, C1GALT1, HSP90AA1, EIF5A2, POLR1G, HSPA12A, GREB1, PPTC7, LAMC1, ZWILCH, ACER3,
ABCE1, ERRFI1, ZNF555, HMOX1, RAPGEFL1, HSPB8, ORC6, ST6GAL1, GDAP1, HSPA5, TXNRD1, FECH, YBX3, MTHFD1L, BAG2, COA7, TMC7, ETS2, LAMB1, EPDR1, GPAT3, CXCL12, MANEAL, PSAT1, EPAS1,
MAL2, IGHVII-30-43, CA12, DUSP1, AIDA, PALLD, CTSC, ELOVL2, AHR, ACTG2, TMEM38B, AKR1B1, TMEM164, ZNF93, DNAJA1, NFE2L3, SLC6A14, MPZL2, ZFAND2A, IPMK, MYO1E, CEP85, TAP2, BRI3BP, GCLM,
SUCO, DNAJB11, DDIAS, PPAT, SHCBP1, BSCL2, TMEM40, MIMS1, B4GALNT1, DDX21, CAV1, RAD51AP1, ABLIM1, PRSS23, NABP1, XXYLT1, NOP56, ATP13A3, GAN, HSPA6, ITGB5, LGMN, LRRC58, PPP2R2C, IFFO2,
CTPS1, SELENOI, SCIN, PTGFRN, PARD6B, SLC7A6, THBS1, NT5E, BDKRB2, FERMT2, TFRC, ME2, F3, IARS1, AMMECR1, MT1X, UBL3, BACE2, FKBP14, TNFRSF21, ERICH1, FHL2, SLC7A1, PFN2, ANLN,
TNFRSF10A, NCEH1, RGS16, NPC1, CRYAB, AC013461.1, CPEB4, TOR3A, USP31, RIMS4, MSMO1, ALDH1B1, PPM1E, UGDH, HSPH1, YWHAG, CHORDC1, LRP8, DNAH17, AKR1C2, PSME4, PLOD2, QSOX2, UTP20, CLIP4,
GLA, NCOA7, HSPD1, HSPA8, FIGN, UGT1A7, ME1, ITGB1, KRT17, HEG1, LCP1, HSPA4L, ZBTB21, LIN52, GOLT1B, LAPTM4B, PTP4A1, SLC16A6, SEL1L3, SACK1D, LYST, DAXX, AZIN1, RPS6KA3, NAV2,
DUSP5, ADA, GPRC5A, SLK, RNF114, PMM2, COTL1, SKA1, ERO1A, DNAJB1, STK39, CCN1, BAIAP2L1, DTL, MAK16, FICD, FOSB, NT5DC3, NLN, FBXO30, CYRIB, GEM, MSANTD3, HSP90AA6P, NAMPT,
RFC3, AMN1, SLC48A1, DNAJB4, CGA, HS3ST3B1, SCML2, PUS7, PNP, MAPK6, ANXA1, WWC2, ELOVL5, DNAJA4, TPD52L1, YBX1, RESF1, EGR1, SULF1, CHRNA5, AKR1C3, POLR3G, STEAP4, ANKRD1, TEX19,
RRM2, TGFBI, NDC1, IL6R, HSPE1, NGFR, TCOF1, FNDC3B, RAI14, PPME1, TSPAN3, XPO4, SACS, EDN1, DIXDC1, CEBPG, ATAD2, POMT2, MICB, CLCN5, AREG, HPRT1, CHML, CLPB, AGPAT5

Down-regulated or lower (250):
C17orf58, ZDHHC20, IRF9, PTMS, TRIM37, SELENOP, H3C6, MRFAP1, RAB3D, SALL4, MYO5C, KCTD21, TMED2, PLEKHB1, GSAP, G3BP2, BTBD6, PMVK, TPRG1L, MAGED2, NR1D2, CMBL, ZG16B, NIPSNAP2, LXN,
RAB27B, ATL3, CREB3L4, TMEM135, SENP2, SPOP, MAOA, WBP1, OGFRL1, MUC1, CTNND2, DHRS4L2, CSTB, IRF6, MAPKAP1, SELENOT, SLC25A23, CMYA5, RP11-61L23.2, CALCOCO1, ATXN7L3B, ZNF468, ARSD, MLPH, LURAP1L,
ATOSA, CGN, CNOT6, DCAF11, RBL2, MIPEP, PMP22, SERHL2, SASH1, RHOC, H4C8, FSTL5, DDB2, UNC5C, RFTN1, FOXP1, CDH18, SYCP2, NCAM2, AOX1, PXMP4, CYP2J2, BLNK, DNAJC4, FBP1,
BAK1, H1-2, SYNJ2BP, ACSS1, H2BC5, PAN2, GATA3, PNRC2, RAI2, ZKSCAN8, PTPN18, ERBB3, ZNF28, H3C10, ARFGAP2, ORAI3, ACSF2, IQANK1, ANXA4, ADIRF, ZNF772, RAB26, VTA1, CDC50A, GPATCH2,
SCAMP1, KCTD18, H2AC6, PIK3CB, MINDY1, KYNU, HDDC3, NBR1, ATP9A, HBP1, ERBB2, TOP2B, KAT2B, CCNG1, ENTPD5, MB, GOLPH3, EEIG2, PPP3CA, KLHDC2, HMGXB4, KAZALD1, RAB15, RNF20, FAM111A,
TGFB3, BMF, PNPLA7, CLMN, ING4, ARNT2, PNRC1, LIPH, SGPL1, ST8SIA4, PIK3IP1, ARHGAP8, PIK3R3, ESR1, MAGED1, MBOAT2, REPS2, PCMTD2, KITLG, SOCS2, KHNYN, CIAO2A, CYP1A1, SYT1, C9orf152,
RNF32, NECAP2, GSTT1, SYTL2, FAM168A, STX16, SLC39A10, CAPZA1, ERBB4, ATP2C2, TMEM150A, AP003419.11, GTF2IP4, VASP, SMARCA2, ABHD14B, VPS54, CYP4F35P, GALNT10, GSTZ1, DTX3L, MAP4, CDS1, PBX1, RAB11FIP4,
SELENBP1, ZMAT3, TCAF2, TMEM219, CCDC170, C2orf15, ANKRD40, SMARCD2, GTF2IRD2B, CDK19, SSBP2, EVL, VIPR1, AKAP9, THNSL2, EIF4H, GCNT1, SLC7A2, COQ5, SLC2A10, SEMA4A, TMEM150C, TADA3, UHMK1, WNT2B,
BRINP3, GRB14, MOV10, ACTR1B, FAM171B, OAS3, SLC35E2B, MGAT5, CDS2, KDM4A, SLC50A1, KCNJ3, AR, ARF3, PPFIBP2, KAT6B, HSH2D, BTG2, TMC4, SLC27A3, CSTA, ELAPOR1, ST6GALNAC2, GALNT3, FAM174B,
ABCG1, RFX5, TSC22D3, CAT, TMBIM4, PEX2, H1-0, SERBP1, NVL, THBS3, PIK3R1, CBX6, CEP290, GOLGA1, PEX11B, PCCA, CRACDL, CTDSP2, CCNG2, PDIA4, PPP1R3C, SGCG, SDC4, CTDSP1, C2CD5
